Organism: Homo sapiens
Source: Harmonizome dataset LINCS L1000 CMAP Signatures of Differentially Expressed Genes for Small Molecules
Set type: small molecule perturbation
Association: gene-small molecule associations by differential expression of gene following small molecule perturbation
Measurement: gene expression by L1000 assay

Increased expression (12):
- AMOTL2 (angiomotin like 2)
- ATF3 (activating transcription factor 3)
- CDKN1A (cyclin dependent kinase inhibitor 1A)
- DDX3Y (DEAD-box helicase 3 Y-linked)
- GADD45A (growth arrest and DNA damage inducible alpha)
- GPX3 (glutathione peroxidase 3)
- IER5 (immediate early response 5)
- KRT23 (keratin 23)
- PHLDA2 (pleckstrin homology like domain family A member 2)
- PLPP3 (phospholipid phosphatase 3)
- TACSTD2 (tumor associated calcium signal transducer 2)
- ZMAT3 (zinc finger matrin-type 3)

Decreased expression (4):
DTL, CDC25A, 1060P11.3, SNAP25

Gene set: BRD-K54256913_MK-1775_A549_24_h_3.33_um
